# CCDC122

Organism: Homo sapiens
Source: Harmonizome dataset LINCS L1000 CMAP CRISPR Knockout Consensus Signatures
Set type: gene perturbation
Association: gene-gene associations by differential expression of gene A following perturbation of gene B
Measurement: gene expression by L1000 assay

coiled-coil domain containing 122 (NCBI Entrez Gene Database, 160857)

Increased expression (250):
HS2ST1, PAN2, COL11A1, PLK1, RPS4Y1, HERPUD1, DNAJA3, NVL, CHAC1, HAL, NELL2, PTGS2, GBP1, EIF1AY, GREM1, SULF1, SLC39A14, LSM5, BPHL, ALDOC, CD200, ACADM, TMSB15A, COL10A1, SPTSSA,
ECI2, DEK, CEMIP, TIA1, BTK, UGT2B17, HMMR, FGFR1, KDM5D, RAPSN, TNFSF4, SDF2L1, DPYSL3, NR4A2, GCH1, NDUFAB1, LARP4, TMX1, LORICRIN, ERI2, GINS1, HSPA13, SPC25, KRT1, GAS1,
HLA-DPA1, CRIP1, WT1, CKAP2, SLC35E2B, FADS1, NHS, POLE2, PXDN, HEPH, DSG1, CBR4, PTGER3, CXADR, KIF20A, SLC16A1, VCAN, DHFR, CD55, TSEN34, CHSY1, UGT2B15, ARID4A, OIP5, TMEM45A,
SATB2, MRPS30, NETO2, GPR161, NID1, CDH2, BCHE, CBX3, SLC27A5, KLK7, EPPK1, KLK5, CARHSP1, SYBU, FASTKD1, SLC38A2, DSC1, ACAT2, KLK8, FCGR2A, LMO2, KCNN2, CALML5, F12, YTHDF2,
RAMP1, PRPH, FUT1, GLO1, FBXO5, NSG1, DAPK1, SELENOF, NREP, KLHDC2, KIF23, WDR7, EIF3M, PHF20, TYRP1, HMGCS1, CDCA4, NUP160, SIAH2, COL3A1, E2F8, FERMT1, HELLS, HOXB7, HNRNPA3,
ST13, GGH, NDN, ZDHHC4, LGR4, SPAST, LRRC15, PTH2R, PCCB, HMGN4, DEGS1, VKORC1, MX2, ACOX2, BCLAF1, BST2, DLGAP5, THY1, GRP, IMPA2, RPA3, TFAP2C, KIF1B, METRN, IFI6,
VTN, MNDA, EHHADH, CD300A, RMI1, NRGN, KIF14, PPIP5K2, IQGAP2, SRD5A1, CDC23, PPA2, EGR3, ICE2, TCF12, IL16, KRT2, ECT2, MST1, FZD5, HPR, BORA, MKI67, LAGE3, PON1,
LRRC8D, KIF11, EGR2, CYP4F2, EPHB2, STARD7, SFPQ, SIRT3, LDAH, ASH2L, FUBP1, RDH11, SLC22A1, CA2, TRIM14, CPS1, GAB2, LIMS1, BEX1, SLC35A5, API5, SKA1, FABP1, APOC1, HDAC1,
FBXO28, GOLGA8A, MYCL, MAD2L1, FST, TXLNA, RNF138, KLHL23, CNIH1, MYO1C, EPYC, METTL9, SS18L1, EXO1, KNTC1, CPOX, HSPE1, SERPINB9, MARCHF1, HSD11B1, CERS6, TPP1, LTBP1, APOBEC3A, TNC,
CD27, CDCA3, PARPBP, ZBTB5, TIMM17A, HSDL2, NARS2, LACTB2, SLC27A2, PSMD10, MRPL36, KIF18B, CXCL11, ABCB4, LCP1, NEIL3, GSTA4, APCS, PROX1, HOXD1, POLR3K, PSMA3, LEPROTL1, ATP10B, CYFIP1

Decreased expression (250):
LTF, KRT19, S100P, GNAS, TACSTD2, FIS1, AKR1C2, S100A11, AKR1C3, OLFM4, TIMM22, NFATC3, CYP1B1, PERP, MMP7, AKR1C1, GPRC5A, COPS7A, SSBP2, CRISP3, MSMB, APOD, FXYD3, BAMBI, GPX3,
AQP3, KRT13, LCN2, RRAGD, KRT5, AGR2, CD9, RNASE1, FGFR3, ZIC1, C3, G0S2, H1-2, MGLL, CLU, CYP4B1, CRYAB, YBX3, TFPI2, PSCA, CLDN10, ADIRF, FABP5, PCOLCE2, PEA15,
ATP5MF, FHL1, DEPTOR, SCPEP1, P2RX5, FABP4, GPNMB, XIC, AKR1B10, UCP2, S100A8, ANXA1, IPO13, DEFA4, CCL20, TTC39A, TPBG, EPHX1, ALOX5AP, PSMD4, KCNJ16, S100A9, GALNT7, GABRP, TCN1,
CHGB, NIBAN1, FAM107A, AOC1, TXNIP, ADH1B, PLEKHA5, CYBA, TSPAN1, PPP1R3C, RFTN1, DEPP1, MMP9, TAGLN2, PITX3, CEACAM8, S100A2, GABARAPL1, EYA2, POLR2J, KRT18, PALLD, KRT7, PLTP, CEACAM6,
LITAF, CNTN1, ALDH1A1, PFN2, SLPI, CYB5R1, ELAPOR1, MLF2, BLNK, PTGDS, SGCE, FTH1, SLC44A4, TRIM29, TARP, LIMCH1, RELB, PTK2B, GNA11, SMURF1, PLLP, MET, GAREM1, BASP1, PPARG,
LGALS1, GRIA2, SCGB2A1, TSPO, GATAD2A, PEG10, IL32, HSPB8, CP, THBS4, LPAR1, ITGB4, KRT17, TRIP6, MGP, VAMP8, GNG11, STAT3, GADD45A, CAPG, ARPC1A, TGM2, BPI, CUX1, TM4SF1,
SPRR3, IGLL1, COL21A1, PPM1H, STK39, SFRP1, BHLHE41, TIMP1, SRPK2, H2BC5, PLK2, LOXL1, ANXA3, KRT6A, ADAM9, RCBTB2, MAN1C1, CD177, VAV3, TFF1, GGT1, IGFBP4, BTG1, DNAJC2, GALC,
MAOA, DUSP5, BCL3, VAMP2, RNF167, VWF, IKBKE, MAF, RAB5C, STC2, CAMP, SMURF2, PHLDA3, PLPP1, ASAP2, TNFSF10, SNCA, F3, PLBD1, CPM, KRT15, UPK1B, SOBP, SCGB1A1, ATP6V1F,
ARMCX1, ELN, MLPH, MINK1, PALMD, HK2, NEAT1, FBLN5, MAP1LC3B, TGFA, GALNT14, GALNT3, PDAP1, CTSD, FNDC3B, MB, MAP7, SPINT2, IFI27, ALDH3A1, CDK14, ENPP4, STX18, DENND1B, KAZN,
GPM6B, ID1, RND3, PABPC4, H2AC6, NME5, CTSZ, CAV1, IDO1, HTRA1, RGCC, H2BC12, COL4A5, POLR2J2, NDRG2, GBA1LP, AK1, MXRA7, PGCKA1, BBOF1, GSR, GCLC, TAX1BP3, ZBTB16, MVP

Link: https://ncbi.nlm.nih.gov/gene/160857
